# Canagliflozin_SW 1088

Organism: Homo sapiens
Source: Harmonizome dataset Tahoe Therapeutics Tahoe 100M Perturbation Atlas
Set type: drug perturbation
Association: gene-drug perturbation associations by differential expression of gene following drug perturbation
Measurement: gene expression by RNA-seq

Canagliflozin perturbation in SW 1088 cell line (Tahoe Therapeutics)

Increased expression (100):
- PABPC1 (poly(A) binding protein cytoplasmic 1)
- H3-3B (H3.3 histone B)
- GAPDH (glyceraldehyde-3-phosphate dehydrogenase)
- NKD1 (NKD inhibitor of Wnt signaling pathway 1)
- WTAP (WT1 associated protein)
- SOD2 (superoxide dismutase 2)
- ARRDC3 (arrestin domain containing 3)
- NFAT5 (nuclear factor of activated T cells 5)
- ELL2 (elongation factor for RNA polymerase II 2)
- CADM1 (cell adhesion molecule 1)
- USP9X (ubiquitin specific peptidase 9 X-linked)
- FAM13A (family with sequence similarity 13 member A)
- TNPO1 (transportin 1)
- MT2A (metallothionein 2A)
- KMT2E (lysine methyltransferase 2E (inactive))
- CTNNB1 (catenin beta 1)
- MED13L (mediator complex subunit 13L)
- MMAB (metabolism of cobalamin associated B)
- FNDC3B (fibronectin type III domain containing 3B)
- NAMPT (nicotinamide phosphoribosyltransferase)
- PPP1CB (protein phosphatase 1 catalytic subunit beta)
- UBA6 (ubiquitin like modifier activating enzyme 6)
- MTSS1 (MTSS I-BAR domain containing 1)
- PHF3 (PHD finger protein 3)
- FNDC3A (fibronectin type III domain containing 3A)
- SARNP (SAP domain containing ribonucleoprotein)
- ANXA2 (annexin A2)
- RICTOR (RPTOR independent companion of MTOR complex 2)
- BHLHE40 (basic helix-loop-helix family member e40)
- HOOK2 (hook microtubule tethering protein 2)
- RAB1A (RAB1A, member RAS oncogene family)
- ACSL3 (acyl-CoA synthetase long chain family member 3)
- HIVEP2 (HIVEP zinc finger 2)
- CD44 (CD44 molecule (IN blood group))
- XPO1 (exportin 1)
- RLF (RLF zinc finger)
- CTNND1 (catenin delta 1)
- SLC2A3 (solute carrier family 2 member 3)
- HIF1A (hypoxia inducible factor 1 subunit alpha)
- PDPK1 (3-phosphoinositide dependent protein kinase 1)
- RSRC2 (arginine and serine rich coiled-coil 2)
- RAB8B (RAB8B, member RAS oncogene family)
- LCORL (ligand dependent nuclear receptor corepressor like)
- ARID2 (AT-rich interaction domain 2)
- NEK7 (NIMA related kinase 7)
- DTNA (dystrobrevin alpha)
- XPOT (exportin for tRNA)
- KDM6A (lysine demethylase 6A)
- QKI (QKI, KH domain containing RNA binding)
- RUNX1 (RUNX family transcription factor 1)
- ZNF292 (zinc finger protein 292)
- LMO7 (LIM domain 7)
- ERO1A (endoplasmic reticulum oxidoreductase 1 alpha)
- SLC38A1 (solute carrier family 38 member 1)
- DHX36 (DEAH-box helicase 36)
- HNRNPA1 (heterogeneous nuclear ribonucleoprotein A1)
- TENT4A (terminal nucleotidyltransferase 4A)
- ADAM9 (ADAM metallopeptidase domain 9)
- UBC (ubiquitin C)
- RSRC1 (arginine and serine rich coiled-coil 1)
- FXR1 (FMR1 autosomal homolog 1)
- KDM3A (lysine demethylase 3A)
- ROCK1 (Rho associated coiled-coil containing protein kinase 1)
- PAN3 (poly(A) specific ribonuclease subunit PAN3)
- HSP90AB1 (heat shock protein 90 alpha family class B member 1)
- YME1L1 (YME1 like 1 ATPase)
- HILPDA (hypoxia inducible lipid droplet associated)
- RERE (arginine-glutamic acid dipeptide repeats)
- ESYT2 (extended synaptotagmin 2)
- PELI1 (pellino E3 ubiquitin protein ligase 1)
- MYO10 (myosin X)
- PNISR (PNN interacting serine and arginine rich protein)
- HUWE1 (HECT, UBA and WWE domain containing E3 ubiquitin protein ligase 1)
- NACA (nascent polypeptide associated complex subunit alpha)
- HNRNPDL (heterogeneous nuclear ribonucleoprotein D like)
- RC3H2 (ring finger and CCCH-type domains 2)
- GOLGA4 (golgin A4)
- DYRK1A (dual specificity tyrosine phosphorylation regulated kinase 1A)
- RB1CC1 (RB1 inducible coiled-coil 1)
- RAB3GAP1 (RAB3 GTPase activating protein catalytic subunit 1)
- TPI1 (triosephosphate isomerase 1)
- SETD5 (SET domain containing 5)
- UGCG (UDP-glucose ceramide glucosyltransferase)
- LTBP1 (latent transforming growth factor beta binding protein 1)
- MARCHF6 (membrane associated ring-CH-type finger 6)
- ZMYM2 (zinc finger MYM-type containing 2)
- B4GALT5 (beta-1,4-galactosyltransferase 5)
- RPL4 (ribosomal protein L4)
- FAM168A (family with sequence similarity 168 member A)
- RCN1 (reticulocalbin 1)
- TPM1 (tropomyosin 1)
- SAMD4A (sterile alpha motif domain containing 4A)
- TNPO3 (transportin 3)
- NEDD4L (NEDD4 like E3 ubiquitin protein ligase)
- ARHGEF12 (Rho guanine nucleotide exchange factor 12)
- PIAS1 (protein inhibitor of activated STAT 1)
- RAD21 (RAD21 cohesin complex component)
- CORO1C (coronin 1C)
- BBX (BBX high mobility group box domain containing)
- CSTB (cystatin B)

Decreased expression (100):
IGFBP3 TGFBI HSPA5 HSP90B1 EGFR CDH13 NRXN3 TIMP3 SERPINE2 GBE1 AGAP1 AKAP9 ZSWIM6 CANX IL6 VIM COL5A1 TMEM158 SEC31A SEMA5A VEGFA IMMP2L SEC24D RRBP1 HLA-B
ZCCHC7 RAI14 ATXN1 TNS3 ZC3HAV1 CALD1 ARB2A ENO1 GNB1 SPARC SMYD3 CDK13 ERC2 AHNAK BLTP1 HLA-C VCL P4HB STC1 COG6 GSE1 CALR POTEF EXOC4 ITGA2
DPYD RABGEF1 BIRC6 FBXL7 ZBTB20 LPP ROBO1 PDE4D VEGFC ZMYND8 TRPC4AP SEC24A CHD9 ACTN1 MACF1 TANC2 RAD51B PHLDA1 IQGAP1 P4HA2 SND1 DNAH11 DDX17 FNIP1 MAP1B
KDELR2 CDC42BPA LDHA GCC2 ZNF638 FRMD4A SLC8A1 WWOX TMEM165 COPB1 NCOR2 TENT5A FAM20C ARHGAP24 GPATCH2L RAB7A SMURF2 FTH1 UMAD1 PCNX4 STC2 SBF2 ITPR1 NAV1 TPM4
